Gene list: CRCGN014_HEPG2_24H:N12
Species: Homo sapiens
Database: Harmonizome dataset Carcinogenome Chemical Perturbation Carcinogenicity Signatures
Description: vorinostat 21.32 um perturbation at 24 h in HEPG2 (Carcinogenome)
Set type: small molecule perturbation
Association: gene-small molecule perturbation associations by differential expression of gene following small molecule perturbation
Measurement: gene expression by L1000 assay

Increased expression (830):
DNM1, TBC1D10C, MCOLN1, PLA2G15, H2BC21, ST3GAL5, BCL7B, BPHL, PTPN1, TAC4, DFFA, STX1A, ZDHHC6, CCND3, PIK3R4, LGMN, GNAI2, H2BC12, FOXO4, POLD4, ABCF3, STIMATE, NIT1, TCEA2, FCHO1,
ALAS1, HMG20B, CBR1, ALDOC, ZFP36, CDPF1, ARFIP2, SCYL3, LSR, CORO1A, TMEM50A, CARMIL1, EGR1, DNAJB2, ANO10, TMCO1, MNAT1, ATG2A, CAB39, ADRB2, LRPAP1, RMC1, SFTPB, SATB1, HSPA1A,
SLC25A4, UBE2L6, SLC2A6, MALT1, HAT1, STXBP1, DNAJB1, SETD3, TLK2, CEBPZ, AMDHD2, CYCS, RBBP5, CDK7, PDE6D, POLG2, GTF2A2, YJU2B, GET3, TERF2IP, RPS6KA1, PPP1R13B, RPS6KB2, RSU1, SPSB3,
COG2, ARHGEF18, H2BC5, STUB1, CCDC92, GNA11, BNIP3L, MLLT11, CIAO3, UNC93B1, H2AC6, CASP9, STXBP2, CNPY4, STAT1, H1-2, RAB11FIP1, KDM3A, CSRNP2, STAT3, HPS5, PXMP4, GPR137B, CLEC16A, PPARD,
CDK2AP2, NUP133, SLC25A44, DYRK3, ATP6V0B, WDR47, FBXL12, IGFBP3, BORCS6, TLE6, GCDH, HINFP, TOP6BL, GRN, DERA, CNNM4, LRP10, CREG1, GOLGA7, DHDDS, CCDC28A, GSTP1, PIK3R3, SPEG, PAF1,
YPEL5, TIPARP, DUSP6, SMARCD2, H2BC4, ORMDL2, MTERF3, RTN2, STX5, FABP3, ARL3, DZANK1, SERPINE1, ATP6V0C, LSM1, SNIP1, HSPA1B, GPN3, SDF2, SIGIRR, VAMP7, RRAGC, MTMR14, SLC46A3, DHX29,
FGD6, SEMA6C, INPP4B, H2BC9, RND1, SCPEP1, ZNRD2, ADGRE5, RIDA, GTF2B, ZNF646, DCAF6, ATP6V1E1, ATP6V1D, AGER, GABARAPL2, HERPUD1, SNAP29, PCMT1, NUCB2, RFNG, CCL3L3, IQGAP1, HSPBAP1, MKNK1,
FRS2, TNFSF12, UBE2S, PSMD2, SLC35A3, ZFTRAF1, NPC1, CAP1, UBN1, ZBTB48, TEX2, TTC1, TNFSF9, RPA3, PPP4C, MBOAT7, HSPA2, IER2, TUBA4A, SIN3B, PBXIP1, KCTD5, ACOT7, CGRRF1, UBE3C,
ROGDI, ASB6, PHKG2, ATP6V0D1, SUPT4H1, GOLGB1, CALM3, COMMD9, UBL5, GSTT2B, PSMA5, PPP1R10, TYW2, TPMT, TRAFD1, PAFAH1B3, TBPL1, ATP6V1H, EBNA1BP2, SBDS, HMOX1, IFI6, INTS5, CMC2, TOR1B,
ZCCHC14, SNAPC2, MSRB1, BIN3, GPHRA, PRUNE1, TEFM, ACP5, ZNF34, SMARCD3, PAIP2B, SIPA1, SLC8B1, GM2A, NAB2, FIG4, KCTD13, DHX57, TSPYL2, INTS8, RTF2, SRP54, USP20, AKAP8L, GNB5,
CTR9, H2AC7, DHX40, CPT2, BCAS4, RIC8A, ZNF205, IQCC, PPM1D, STX7, LIAS, AARS1, RAB21, VPS45, DTX2, HSPB2, RNF25, OSTM1, C1QB, SHOC2, AAMDC, ADGRL1, RER1, RNMT, MTMR6,
TUFT1, TPST2, ADIPOR1, EML1, TUSC2, NLRP2B, KIFBP, PLCH2, DDX49, APBB1, LCMT1, RUBCN, YY1AP1, SIX1, FKBPL, MYLIP, LAMC3, CITED2, FZD2, VAMP4, AKAP8, ARAP1, TAF12, PLPPR2, SPI1,
CPM, CYB561, PPFIA3, RGPD1, PARP6, GPR162, ABCG1, BAD, CYTH1, SMIM29, SHARPIN, SAP130, ARID5A, ACTR6, NPL, H2AZ2, NOSIP, SLC10A3, ATG101, HAO2, SDHB, CDK11A, TMEM176B, ZNF500, CDKN2D,
CCDC71, BCAS2, RBKS, BBS10, OSTF1, CALM1, KIF5C, NDUFB3, GNG7, MPHOSPH8, METTL2A, IRF9, TCFL5, CD81, CYP11B2, UEVLD, ABHD17A, INTS3, PICK1, PHF1, RCE1, NDNF, UNC13A, SEPHS2, IPPK,
RPL8, GAL3ST4, ISG20L2, DYNC2I1, SFTPD, TNRC6B, ACOT8, GINS4, CLPTM1, ICE1, CRK, PLK3, PLPP6, SFTPC, CRIPT, STX10, UFD1, PRX, VPS8, UBTD1, ZDHHC11B, AP5Z1, FAF1, WDR44, MORN1,
SRD5A1, WDR70, CYP17A1, BAMBI, MAPK8IP2, GNAI3, PIGQ, ABHD6, DOHH, NFKBIL1, SYT12, GNS, CACTIN, ABHD8, FASTKD5, PRPF18, DMAP1, TSG101, SAR1B, CHMP1A, GRINA, NME7, YIPF1, RASA4, CSNK1G1,
NTAN1, CAND2, SPTLC2, PITPNM1, PSMD13, LTA4H, SYF2, MSH5, TPM2, HECTD3, H1-10, STK38, CYP2A13, RHOT2, ANKZF1, KHDC4, OBP2B, TMEM41B, MAP1LC3B, TDRD7, MAP3K3, SETD1A, CDK5RAP1, PRR14, ZNF394,
SSR3, UBXN1, EXOSC4, ICAM1, ERI3, IL17RA, CEP70, GET1, TMEM9B, FERRY3, L2HGDH, PRR15L, CEBPE, CACNA2D2, CDC25B, RNF13, HSD17B14, AKR7A2, TBXA2R, PANK4, RAB3A, DNM2, RASL12, CHERP, NFATC3,
SUGP1, ERCC2, DOK7, PFKFB3, SCGB1D1, POLR2J3, TSEN34, ANKS1A, SUMO1, NFKBIE, ACTR5, GIPC1, KL, M6PR, PARD6A, HERC6, CHUK, RASGRP2, UNC119, PGPEP1, PDZD2, MAN2B1, GBA1, ZNF324, MEF2D,
LIN37, AAGAB, PI4K2A, TRMT61B, NT5C2, TEAD3, H2AC19, RAB8B, EIF4A3, HSD17B10, SNTA1, ARL8B, ZDHHC13, GPC4, ROM1, NUP93, CATSPER2, MUTYH, ATP1B2, ZNF14, IRF7, DBNDD2, SMIM44, LMAN2L, MARCHF2,
FBRS, LOC112694756, ABCA7, TP53BP1, SDK2, PWWP3A, SLC12A9, TREM2, RBM8A, BBS4, NCOA3, NAGK, FAM117A, TCF15, MTCH1, AMN, PSMD9, QRICH1, CYP21A2, ALOX15B, RIOK3, PEX3, PIP5K1C, ATP10D, BOLA1,
MLF2, KLHL26, RABGEF1, POLR1A, CRNKL1, MS4A4A, PITX3, ID2, TMEM50B, SALL2, TPST1, NECAP2, CDH15, GAS6, DAG1, TMEM134, OGA, PLA2G7, SF3B4, APBB3, TAF1C, PCYOX1, OTUD3, RASAL2, NPHS1,
AHDC1, DNAJC8, SYP, FTSJ3, SH3BP1, COG4, STX12, CHCHD7, POP5, METTL25B, MADD, ELL, IFIT1, RB1, CRYM, ASTE1, DPF1, ARMCX5-GPRASP2, MAP2K1, ELAVL3, DCAF10, TSC22D4, BRMS1L, MYT1, H2AC11,
WDR37, ENPP4, WFS1, SPATS2, MIOS, VSIG4, DHTKD1, RPS26, BLM, FAM174B, H2AC25, ATF7IP, FCN3, ATP6V1B1, PMP22, ARHGAP8, NPIPB6, GNA12, TMEM127, GDAP1L1, OCEL1, SNX6, RPS6KB1, APP, TTLL3,
ARL4C, FUCA1, UCN, BUD31, PCDH1, TMEM186, PPP1R16B, CEP76, FBLN2, HDAC3, TRAPPC14, CD9, CAV2, BRF2, CDS2, OSER1, MRPS22, ADAMTSL2, SMIM7, ETV6, NDUFV1, REL, ANAPC2, WIPI2, HERC1,
FURIN, GFOD1, IFI27, IP6K1, COG7, TBC1D15, RECQL4, ERC1, CWC25, NCAPD2, WDR19, ADGRD2, LDHC, CLCN1, NAT8, DHX16, PRKAG2, PMM1, VEGFC, EMD, RABAC1, ZMYM1, SAFB2, GMCL1, IER5,
MOSPD1, CALCOCO2, POLM, PTAFR, ZBED8, TCAP, KLHDC10, ETS1, ING1, FBXO2, KLF7, CCL4, CAVIN3, KLHL7, FSTL3, DPM1, HS3ST2, SQSTM1, BMPR1A, FBXW7, PLEKHB2, RASSF1, USP7, MACF1, CSRP1,
SLC22A17, MAPK3, CD2BP2, UPF2, PI4KA, ICMT, HAL, CYB5R1, DCTN3, IL10RB, SLC35E1, RAP1B, WRAP73, TMEM121, ZNF197, LRCH4, BCL2L10, NANS, PLEKHM2, SART1, ARF3, FBXL18, SLC9A1, DDN, TRAPPC3,
FBXO3, RB1CC1, HERC5, EHD4, DUSP4, MFAP4, DEXI, MPPED2, RAB5IF, C1QA, IFT140, CLCN7, HDAC5, THEMIS2, HEXIM1, PPP2R5B, CLIC5, DMPK, SUPT5H, MKLN1, UBA52, CDK20, PIK3C2A, ACAD8, IFT20,
AP3M2, UBAP1, DDX39A, TKTL1, MTRR, TUBD1, ATG4B, RNF167, AKIRIN1, TNFRSF13B, ATG12, ZFC3H1, TEX14, NFS1, ZNF696, BAZ1B, OSBPL9, MUC3B, DNAJB9, TRIM62, BCL2L13, TRIM37, IFT38, FOS, SH3GL2,
FDX1, ORC4, ELP4, ABCC5, SH3BP5, HEATR6, SKP1, DNAJB4, RNF40, LOC107986346, SMPD1, ABHD4, PEPD, KANSL2, CMTR1, NAPSA, PPY, TOM1, CBR3, NCF1, TRIM68, KIF2C, MACO1, ARHGAP25, CORO1B,
EZR, FARSA, SEMA3A, DAPK3, MYL10, IGFALS, ARMCX4, SOX15, LAIR1, RPS6KA2, PFKM, LZTS3, UNC45A, SH3D19, VAC14, WHR1, OSBPL1A, RAB4A, MAST3, CEP72, AP1B1, ALKBH4, GTF2F1, TOMM40, ALOX5AP,
MFAP1, RAB6B, MED20, TSR3, GRWD1, NPC2, TMEM59L, FAM32A, FOXC1, MAGEH1, BTG2, ARSF, EIF2B3, SLC52A2, CBX4, CYTH3, BBC3, ATP5F1D, CDC37, DNTTIP2, TIGAR, TRIT1, MEGF6, HAND2, MAGEB2,
DRAP1, MYCBP, HCFC1R1, NDUFS8, ROBO3

Decreased expression (649):
KEAP1, MYC, HMGA2, TCERG1, SLC5A6, ETFB, SLC25A13, PLOD3, DSG2, CRYZ, PGM1, CCDC86, CDKN1B, IARS2, TRIB3, TIMM9, PCCB, SLC35F2, PCBD1, DHRS7, RPIA, CD320, FHL2, RRAGA, SCCPDH,
PSMG1, NFKBIA, ADI1, STAP2, PLEKHJ1, FOSL1, DCTD, LSM6, TNFRSF21, IGF2BP2, CNDP2, CDK4, FBXO7, DECR1, SUV39H1, ITGB5, NNT, ECH1, SLC7A5, SQOR, CCNA2, TLCD3A, ENOPH1, LOC124907782, PHF2,
UBE2C, TCTN1, B4GAT1, LRRC41, TSPAN4, TLE1, SPAG7, POLE2, PLK1, SOAT2, SPAG4, CDK1, LPGAT1, SENP6, ASGR2, MGST2, TM9SF3, MTA1, NFE2L2, GDF15, MICALL1, FIS1, PYCR1, FXN, PSMB10,
AHSG, ANP32B, IGFBP1, RBM15B, MRPS16, FAT1, ACOT2, USP22, PAICS, ANXA7, MTR, APOA2, RAP1GAP, TMEM97, MYLK, FAIM, ERBB3, MRPL12, GAS2, CHEK1, TPM1, SYPL1, ITIH2, NID2, HEATR1,
ERBB2, GBE1, APOH, HSPD1, IFRD2, SYNGAP1, ANKRD44, INPP1, SACM1L, ATP7B, PSAT1, PPP2R3C, DNM1L, SMAD3, ASPSCR1, GTPBP8, NCK2, BDH1, AMBP, ANKRD10, F5, ALDH18A1, CDK6, APOB, SEC23A,
CCNB2, TIMCC, PYGL, MAPK1IP1L, MAPK13, MANEA, SPIN2B, TSPAN6, GALE, TP53, CA9, A1CF, TATDN2, CYP1A1, PPARG, VGLL4, PGAM4, POLR2I, GPHN, GNPDA1, USP11, ALDH5A1, MBNL3, ACOD1, IL4R,
VIL1, DCK, DEAF1, PROS1, COL18A1, IBTK, SSUH2, TEAD4, ADSS2, SREK1, ELOVL6, ZBED1, NSMAF, ZIM2, ASGR1, TMEM109, B4GALT6, CASC3, TNIP1, FAM169A, SUMO4, LGR5, NEK3, MATN3, PACSIN3,
IDE, OGFOD3, PTPN3, SGSH, ALDH3A1, KANK1, GATA4, PFAS, SPATA20, TF, FGFR4, CAPN15, FOXM1, SPRY2, MZT2B, NUP54, MRPS2, EPS8L3, CHURC1-FNTB, FAM216A, ABL1, STK25, CHAD, CMAS, UFL1,
S100A13, GTPBP6, ZMYND11, SHMT2, HEBP1, CRTAP, TOP2A, LAMC1, PSMA3, RCN1, PEG3, WEE1, LARP1, BIRC2, MEX3C, CHD1L, COL9A2, ADORA2B, C5, HLF, RBP4, PCK2, CX3CL1, HIF1A, RFX7,
NR2F6, SEPTIN8, TFDP1, LYZ, CDKN2A, CPNE2, MINDY1, CCNJ, ENOSF1, MYO19, PFKL, GAR1, CCND1, IPO5, SLC2A1, ISOC1, NUP85, CTPS2, SPTAN1, SLC30A10, XIAP, HSD17B11, QTRT1, TRAF1, ECPAS,
SIAH2, LY75-CD302, HDAC2, PPIP5K2, MZT2A, CLPX, CLDN1, APOBEC3A_B, REG3A, UBE2E3, TM4SF1, CAAP1, CD58, FOXRED2, NPC1L1, VARS1, SERPINA7, CEBPA, DPP3, PON2, ALCAM, ITPRID2, LMNB1, BMX, ATIC,
RRS1, UBA2, ITFG1, MXRA8, PUF60, CTNNA3, NT5DC2, BUB1B, NRIP1, ASCC3, SERPIND1, MRPL19, AURKB, TTLL12, SCRN1, MBNL1, MADCAM1, NID1, RPS6KA3, THG1L, IARS1, ACSS3, SLC43A1, SERPINC1, TRMT11,
P4HA2, NIPAL2, SLC20A1, HSPB1, KIF11, NDUFAF4, SERPINA1, GNAS, HOXB9, TIMM13, EEF1AKMT3, PPIC, ZNF274, NUP88, HNRNPA3, KIF15, APOA1, IBSP, MTMR2, SMARCA4, SDC2, HADH, EXOC5, EPB41L4B, TIMM17B,
SLC7A11, QTRT2, CD99, RHOBTB1, MRPS7, STEAP1, ASB9, SLC44A1, ADAMTS3, EXOSC8, NETO2, NLE1, AASDHPPT, STAT5A, GYG2, DAZAP1, OXCT1, RHBG, VDAC1, RAD23B, COL6A3, SOX5, SORD, SLC35D2, TPGS2,
AGMAT, PPP1R8, TTF2, TTR, CCL15, COL4A2, GABPB1, FOXA2, HNRNPA2B1, SRC, SNRPA, ACAN, SPTA1, NLRX1, KCNK12, SRP9, SCAF8, NDUFB2, CHPT1, GPX2, ORM2, RNF144A, UBE2E1, TNFRSF4, CA5A,
NSD2, MMD, BNIP3, TMEM43, RBX1, RBFA, PRDX4, SRSF8, GLRX, PHF10, LRRC61, NISCH, COMMD10, GNAQ, IHH, DMAC2L, COL9A3, SINHCAF, NENF, MED12, UGDH, ZBTB38, BAZ1A, PDIA5, NIPSNAP3B,
PPM1H, GPR35, SSRP1, PRRG1, TNN, PIR, CNPY2, SKIC2, CDK5R1, VWF, SP3, MTG1, MSANTD2, REEP5, PIEZO1, SLC12A7, IGF2, COL15A1, ATXN10, MAP3K4, SSBP1, MARCKSL1, ABCE1, APOBEC3C, MLC1,
FASN, PLK4, SNX17, HPD, DICER1, RCC1L, DEPDC1, IRAK1, TUBGCP3, RGS2, CLN6, MAD2L1, S100A9, COXFA4L2, OGFRL1, GJD2, HBQ1, MRPL24, HIPK2, HNRNPD, EML4, PARP2, CTSL, NFKB1, IL32,
NCOR1, LGALS8, S100A1, CTSE, MORC4, CPED1, PLEK2, FBXO5, APOC3, MAPK6, CEP43, TMA16, THOC1, SLC1A4, AGA, SLC2A2, SRMS, SLC7A1, ARL2BP, ZWINT, LYRM1, MPDU1, VRK2, ANKRD17, MYO5C,
PTER, MCF2L, ANAPC1, THBS4, PHGDH, NCSTN, CYP7B1, PDE10A, SH3TC2, FBF1, G6PC3, ACOT9, INHBE, MATR3, NCOA2, USP13, SRPK1, FOXE1, TRIM10, MATN1, TICAM1, LUZP2, ENTPD6, CASP7, TSC22D1,
UNC5C, BYSL, SAMD4A, SVIL, AIMP1, TTC19, TTLL4, FST, ACSL5, ACSL6, ADH6, SCUBE2, MAT1A, KLF1, CNNM3, HKDC1, DENND4A, DLGAP5, RPL10L, KCNC1, KRT13, AVPR1B, ERO1A, RXRG, UFM1,
DENND1A, TNMD, MFHAS1, CDH19, C2CD2, LSM5, GLOD4, CCR8, PFKFB1, ST6GALNAC2, SDAD1, CYP3A4, TLR4, ALDH1A1, GCN1, NANOS3, EBF2, TXNDC5, CYP1A2, SEPTIN9, CSF2RB, S100P, DNAJB14, GFPT1, KIF4A,
BATF, INAVA, XPOT, PCIF1, AVEN, COA3, TXLNA, APOM, SLC25A2, EIF3D, TGFBI, GNG4, BMPR1B, APLNR, ZNF282, GYPB, RAN, ACAA1, CKAP4, GTF3C5, CNIH1, ATP10B, SMARCE1, CARTPT, HTR2C,
DPYSL2, MAPKAPK5, SMYD2, SLC35B1, RFK, MRPL3, NGRN, LATS1, PROX1, RHOBTB3, SLC6A9, CDC73, MGMT, MEPE, MAP1B, QPRT, NEUROD6, MMP3, SQLE, EPCAM, TRIB1, PLCXD1, PES1, DRG2, DLK1,
ELAVL2, KLF3, TMED1, TAL1, MRM1, DNPH1, IGSF1, RRP12, UBXN8, SIRPG, STS, ZNF324B, EIF4ENIF1, CEBPG, SH3BP2, HTR1F, CCT7, CYP2C9, NUS1, ZKSCAN8, SLC25A6, GPA33, CAMKK2, HMGB2, MLH1,
TXNRD1, NKX3-2, RIOX2, COL9A1, PROSER1, CCL11, PRPSAP1, PHF14, SNRPE, NDUFC1, ROBO1, UFC1, HACD1, TDP1, CDC25A, TMPO, XPNPEP1, DELE1, ITPA, ZZZ3, ATP5MF, ICAM2, GNL3, COL2A1
